# Rimonabant_CHP-212

Organism: Homo sapiens
Source: Harmonizome dataset Tahoe Therapeutics Tahoe 100M Perturbation Atlas
Set type: drug perturbation
Association: gene-drug perturbation associations by differential expression of gene following drug perturbation
Measurement: gene expression by RNA-seq

Rimonabant perturbation in CHP-212 cell line (Tahoe Therapeutics)

Increased expression (100):
GLCCI1, DDX1, TLE4, MEIS2, SLIT2, PDE3A, NFAT5, CLTC, PTPRK, MRTFA, TPST1, IGF2, ZNF609, TPR, CACNA2D1, APP, SRRM2, NR4A3, LGR5, PLPP1, MAP1B, RUNX1T1, FMN1, ZSWIM6, FLNA,
PLCB1, PLAT, DST, GNA13, ARID5B, PABPC1, DUSP10, PRKAR1A, SETBP1, TCF7L2, SP100, DGKH, MEF2D, HOMER1, FOXP1, PKM, PCDH9, ADAMTS9, MYO6, CENPF, ADAMTS1, ARHGAP24, SET, VEGFA, ATP10D,
ARIH1, STK38L, UBE2H, SPTBN1, PCM1, KDM6A, PPFIBP1, MMP2, MED13, MAN1A1, RABGEF1, EHMT1, RC3H1, PRSS12, PKP4, ZFC3H1, AOPEP, KLHL13, LARP4B, TOP2A, DCAF7, NRP1, PTPRE, ITGAV, ADAR,
RIGI, THBS1, RET, TSHZ2, AUTS2, SLC6A6, HNRNPA2B1, MTSS2, STAT3, EEF2, PLEC, DSTN, BIRC6, LCOR, SYNPO2, MKLN1, RNF213, CDK19, ZRANB1, FHL2, PPP4R2, FHIT, TMTC2, FERMT2, NFE2L1

Decreased expression (100):
LSAMP, NRG1, PTPRD, PTMA, TRIB2, ROBO2, HSPA5, EXT1, VCL, RPL23, HSP90B1, LINGO2, RPTOR, ST6GALNAC3, RPS24, MAML2, FRMD4A, AKAP12, RPL19, RPS6, ATRNL1, SMYD3, RPL37A, TPT1, ENO1,
GPC5, PIBF1, PRKG1, GMDS, GAPDH, CADM2, COL4A6, RNF150, CPED1, DTNA, RPL34, AKT3, NREP, EGFR, RPL31, ASH1L, RERE, RPLP1, MORF4L2, P4HB, ACBD6, HSPD1, MDGA2, SCD, DNAH14,
ANTXR1, RPL26, IGFBP3, RPS12, RPL9, RPLP0, RPL13A, FNDC3B, ARHGAP32, GBE1, CSMD3, RBBP6, RPS6KC1, EPAS1, IL1RAPL1, LARGE1, KCNQ5, TAF1D, LIMS1, PTPRM, RPS27, ATXN10, HELZ, ZNF124, UBR5,
RPL28, NPR2, SOD2, SBF2, EIF1, VIM, DENND4A, NUFIP2, ERC2, NBEAL1, NCAM2, CDH13, BTAF1, PCNP, ERRFI1, MCL1, IER3, AGAP1, ATF7IP2, REV3L, TM9SF3, AHR, RAD21, RPS19, H1-0
